# Captopril-1750 mg/kg in Water-Rat-Kidney-1d

Organism: Rattus norvegicus
Source: Enrichr library DrugMatrix
Set type: genes differentially expressed in rat or human cells and tissues after a compound
Resource: https://ntp.niehs.nih.gov/drugmatrix/

Up-regulated or higher (288):
Aadat, Abhd14b, Acox1, Acp5, Acss2, Acta2, Acyp1, Adora3, Agpat1, Ak3, Akr7a3, Alad, Alb, Aldh6a1, Amfr, Anapc2, Ankrd13c, Anpep, Apoo, Arid1b, Arid2, Aspg, Atp1b1, Atp5f1d, Atp5mc2,
Atp5mf, Atp5po, Atp6ap2, Atrnl1, Bach1, Banf1, Baz1b, Bckdhb, Bckdk, Bex3, Bsg, Btbd2, C1qbp, Calm3, Ccr5, Cd74, Cdhr5, Cdip1, Ces1c, Cfl1, Chst10, Cisd3, Cltc, Cltrn, Cndp1,
Col4a1, Col4a5, Comt, Coq7, Cpt1a, Crat, Cs, Ctdsp1, Cuta, Cux1-ps1, Cx3cl1, Cxcl12, Cxxc5, Cyb5a, Cycs, Cyp4a8, Dab2ip, Dalrd3, Dcn, Ddi2, Dennd5a, Desi2, Dio1, Dock8, Dusp2,
Dusp7, Dynll1, Ece1, Eif3h, Eif4g2, Enpep, Ephx1, Eps8l2, Esd, Ethe1, Etnk1, Ewsr1, Fbln5, Fbp1, Fbxw11, Fbxw5, Fhl1, Fkbp1a, Flna, Fmo1, Folr1, Foxa3, Fth1, Gc, Ggh,
Gk, Glb1, Gldc, Glmp, Glod5, Glul, Gpm6a, Gpx3, Gramd1b, Gss, Gstm1, Gstp1, Gstt3, Haao, Herpud1, Hmga2, Hnmt, Hrg, Hsbp1, Hsd11b2, Id1, Id3, Ifngr1, Igfbp3, Il33,
Inhbe, Ints13, Irak1, Itpa, Jade1, Kcna2, Kdelr1, Kdelr2, Kgd4, Kiaa1191, Klc4, Klf9, Pnp, Kti12, Lamp1, Lamtor1, Lgals3bp, LOC100125365, Lrp2, Luc7l2, Lypla2, Lzts2, Mag, Map3k12, Mdh1,
Mgat4b, Mgst1, Mif, Minpp1, Mmp2, Mpst, Mtarc2, Myh9, Nat8f3, Ncoa1, Ndel1, Ndufb11, Ndufs7, Nedd4, Nfib, Nherf1, Nid2, Ninj1, Nipsnap1, Nlgn2, Nomo1, Odc1, Osgin1, Palm2akap2, Papss2,
Pcolce, Pcsk7, Pdzk1ip1, Pecr, Pef1, Per1, Pgam1, Pgap6, Pgls, Pgrmc1, Pllp, Popdc2, Ppp1cb, Ppp1cc, Ppp1r1a, Ppp2ca, Prdx1, Prdx2, Prkar2a, Prkd3, Prph, Prss8, Pth2r, Pts, Pyroxd2,
Rack1, Rad23b, Rap1gap, Rapgef5, Rbm8a, Rbms3, Rela, Ren, Rfc1, RGD1561181, Rhcg, Rheb, Rnf19a, Rnls, Rnpep, Rpl10a, Rpl12, Rpl29, Rpl39, Rps15, Rps3a, Rps8, Rrp7a, Scn4a, Sdc2,
Serping1, Sert1, Sgta, Shank3, Shmt2, Slc19a1, Slc22a12, Slc22a2, Slc22a5, Slc25a10, Slc27a2, Slc38a2, Slc3a1, Slc6a18, Slc7a7, Slc7a9, Slc9a3, Slco1a1, Slu7, Smad5, Smim7, Son, Sparc, Spp2, Sptbn1,
Srm, Stard10, Stt3b, Tacr1, Tff3, Tgm2, Tgoln2, Thada, Tmed7, Tmed9, Tmem150a, Tmem176a, Tmem51, Tmlhe, Tmpo, Tnfsf12, Tns1, Tollip, Tomm22, Top1, Tpt1, Trak1, Trappc2l, Trpm7, Tst,
Tuba1b, Txnip, UGT1A6, Upb1, Usp2, Vegfa, Vim, Vps51, Wbp1l, Wsb2, Ybx3, Ywhag, Zfp36l1

Down-regulated or lower (312):
Abhd17c, Acaa2, Acadl, Acadm, Acat1, Acsm2, Acy1, Adamts1, Adi1, Auh, Aifm1, Akr1a1, Akr1b1, Anxa1, Apcs, Apoe, Arl6ip5, Aspa, Atg101, Atg12, Atp5f1a, Atp5f1c, Atp5mc1, Atp5mc3, Atp5pb,
Atp6v0b, Atp6v1a, Atp6v1c1, Atp6v1f, Atp6v1h, Babam2, Bag1, Bcas2, Bola1, Brk1, Btf3, C18h18orf32, C19h19orf53, Calb1, Calml4, Camk1, Canx, Cbr4, Cct2, Cd63, Cdc50a, Cdkn1c, Chd1l, Churc1, Ciao2b,
Cisd1, Clpx, Clta, Cmpk1, Cnot8, Coprs, Cops4, Cops9, Cotl1, Cox14, Cox7b, Cpq, Crb3, Crym, Cryz, Csrp1, Ctsf, Ctsh, Cul3, Cyp2e1, Ddc, Decr1, Defb1, Dnaja2, Dnajc8,
Dnpep, Dpp4, Dpp7, Dpys, Dram2, Dstn, Dync1i2, Echs1, Eci3, Eef1b2, Egf, Eif2s2, Eif5, Emc2, Epcam, Ermp1, Etfb, Fbxo9, Fuca1, Fxyd2, G0s2, Gadd45gip1, Galnt11, Gars1, Gclc,
Gclm, Gdi2, Glyatl2, Gpha2, Gpx8, Grpel1, Guk1, Hao2, Hexa, Higd2a, Hikeshi, Hoga1, Hprt1, Hsd17b10, Hspa5, Hspa8, Hspe1, Iah1, Igfbp5, Immt, Itm2c, Klc1, Kmt5a, Krt7, L3hypdh,
Lage3, Lamtor2, Laptm4b, Larp4b, Ldha, LOC690109, Lrpap1, Ltap1, Lyplal1, Manf, Mat2b, Mccc1, Mcee, Micos10, Mmp9, Mpc1, Mrfap1, Mrpl15, Mrpl21, Mrpl28, Mrpl32, Mrpl41, Mrpl53, Mrpl9, Mrps23,
Mrps25, Mrps33, Mrps35, Mrps7, Mtch2, Nap1l4, Naxd, Ncbp1, Ndrg1, Ndufa5, Ndufb7, Ndufb8, Ndufv2, Nme2, Nme3, Nop53, Npc2, Npm1, Nptxr, Ntmt1, Oplah, Ostf1, Pah, Park7, Pbld1,
Pccb, Pck1, Pdcd2, Pdcd6ip, Pdia3, Pet100, Pfdn1, Pfdn5, Plac8, Pmpca, Pmvk, Pole4, Pop5, Ppa1, Ppie, Prodh2, Prxl2b, Psat1, Psma2, Psma4, Psma5, Psma6, Psmb10, Psmb4, Psmb7,
Psmc2, Psmd4, Psmd6, Psme1, Psph, Pth, Ptpn23, Puf60, Rab11a, Rab17, Rab5if, Ran, Rarres2, Rbis, Rbp1, Retsat, Rexo2, RGD1565157, Rhoc, Rida, Rnaset2, Rnf7, Rpl23, Rpl35a, Rpl6,
Rpp14, Rps10, Rps11, Rps17, Rps19, Rps20, Rps6, Rpsa, RT1-Da, S100a13, S100a1, S100a16, S100a4, Samm50, Sar1b, Sat2, Sdcbp, Sdhb, Sdhd, Sec11a, Selenof, Selenoh, Selenop, Selenow, Serf2, Siae,
Skap2, Skic8, Slc22a1, Slc31a2, Snrnp27, Snw1, Snx3, Snx5, Sod1, Srsf11, Srsf5, Stmn1, Sub1, Suclg1, Sult1c2a, Tagln, Tagln2, Tardbp, Tbca, Tceal9, Tfam, Thap3, Thnsl2, Timm10, Timm21,
Timm23, Tmed2, Tmem147, Tmem14c, Tmem183a, Tmem205, Tmem256, Tmem50a, Tpd52l2, Tpm4, Trappc5, Trir, Tsen34, Tspan3, Ttc1, Tubb4b, Txn1, Txndc12, Txndc15, Tyrobp, Uap1l1, Uba2, Ube2b, Ube2z, Ubxn6,
Umod, Use1, Uso1, Vamp5, Vdac2, Vdac3, Washc3, Wfdc2, Ypel3, Zfp330, Zfp36l2
